# Gallic acid (hydrate)_CFPAC-1

Organism: Homo sapiens
Source: Harmonizome dataset Tahoe Therapeutics Tahoe 100M Perturbation Atlas
Set type: drug perturbation
Association: gene-drug perturbation associations by differential expression of gene following drug perturbation
Measurement: gene expression by RNA-seq

Gallic acid (hydrate) perturbation in CFPAC-1 cell line (Tahoe Therapeutics)

Increased expression (100):
SAMD4A, SYNE2, EFNA5, DST, RAD51B, MAML2, ZSWIM6, NABP1, HIVEP2, DOCK5, CMIP, BNIP3, PCDH7, IMMP2L, PRELID2, INTS6, DYNC1H1, ABL2, PDE4D, TBC1D22A, RNF213, CEMIP, ATXN1, PITPNC1, IFI44L,
ZNF638, ZEB1, ZC3HAV1, PHF3, NALF1, DUOX2, SLC35F5, ANKRD36, DAPK1, CRIM1, DPYD, RASEF, CATSPERB, VMP1, ANO6, DHFR, HDAC4, HIVEP3, MYO9A, MBD5, SKI, FRMD6, ITGA3, ADAM32, ANKRD36C,
FAAH2, TEAD1, DNAH11, CEP250, EXOC4, GBE1, SKIL, PCLO, FARS2, ST8SIA6, SLC4A4, TMTC2, CEP290, PARP9, SLTM, ZBTB20, PRKCE, LINC02210-CRHR1, PTPRB, NLK, SMYD3, CTBP2, SCAPER, RPS7, UACA,
DOCK1, XRN1, FER, EFCAB13, MAML3, WWOX, TUT7, DDX60, KYNU, BBS9, RIMKLB, BABAM2, H2AC6, SLK, ARHGEF38, DUSP10, NRG3, ANKRD26, AFDN, ALG13, CDC42BPA, DNAH5, RASA3, DDX60L, HMGA2

Decreased expression (100):
GAPDH, TMSB10, PTMA, ERO1A, ACTG1, MMP7, HLA-B, S100A6, EIF1, LAMB3, POTEF, UBC, KRT19, TMSB4X, FTH1, NDRG1, B2M, ITGB1, TM4SF1, HMGA1, HSP90B1, TPT1, PKM, HLA-A, ANXA2,
S100A10, FTL, VIM, PABPC1, PGK1, F3, IFI27, SCD, ENO1, NAMPT, RBPJ, RPL19, IGFBP3, PLAU, CP, LY6E, RPLP1, HIF1A, PLAT, RPL35A, LOC112694756, HSP90AA1, NPEPPS, P4HB, LDHA,
RPS24, ARPC2, GNAS, FUT8, RBM39, TSC22D2, RPL34, ATP1B1, TPM4, SLC38A1, ISG15, ZFP36L1, RPS8, RPS23, DSG2, CALM2, EGR1, RTN4, LGALS3, KPNB1, SEMA4B, LMNA, RPL11, BCAT1, RAB1A,
MAP1LC3B, JUP, SPAG9, KRT8, RPS21, AHNAK, UBE2H, LRRFIP1, RPS29, TAGLN2, CNRIP1, P4HA1, RPS6, CD2AP, UGCG, S100A11, RIOK3, MAP1B, FOSL1, EZR, MT1X, TMEM123, IQGAP1, FAM162A, GPRC5A
